CPC006 A549 6H-niclosamide-10.0
Homo sapiens, Enrichr library LINCS L1000 Chem Pert

Set type: genes differentially expressed after treatment with a drug or compound
Resource: https://clue.io/

Up-regulated or higher (108):
ACKR4, ACSBG1, ACTG1, ADAP2, ADCY2, ADCYAP1, ADH5, ADM, ALDH7A1, ALG8, AMDHD2, AP2S1, APEH, AQP1, ARID5B, ASAP2, ASRGL1, ATF5, ATOSB, ATP1A1, ATXN10, ATXN2L, BCKDK, BCL10, BTF3P11,
C5, CA14, CACNG4, CACNG5, CAPN10, CARMIL1, CBLL1, CCDC40, CCKAR, CCL18, CCL25, CCR1, CCR9, CD44, CDH3, CDH4, CEP72, CETN2, CFH, CHD7, CHD8, CLDN7, CLN8, COCH, COL1A1,
COPS7B, COPS8, COX7C, CPA2, CPSF7, CRBN, DEFB1, DHX38, DLEC1, DPM2, DPT, DPYSL4, DRD2, DTNA, DYNC2LI1, EDA, EIF1AX, EMC7, EZH2, FAIM, FAM149B1, FBXL12, GABRA3, GFAP, GNG5,
GP2, HEMK1, HSD17B11, HSPG2, INHBE, IRF5, ITGA7, JUN, KCTD5, LAP3, MNAT1, MVB12B, NOS3, NOTCH1, NPC1, NPM1, NR0B2, NR2F6, PAX4, PAX8, PHKB, PMP22, SHTN1, SLC39A4, SLC5A6,
SYNRG, TBC1D1, TCERG1, TRIM13, UBE2C, UTP14A, XBP1, ZKSCAN5

Down-regulated or lower (32):
ACAA1, ADAMTS1, ADRA1A, AHCYL2, AJAP1, ANKRA2, ANO2, APOC4, ASGR2, ASH1L, ATP8B2, ATP8B4, ATXN7L1, BRCA2, CCL22, CCND3, CUL9, DCTN5, DDX17, DPY19L2P2, EED, EGFL6, GABRR2, GALE, GAS7,
GMFB, GTF2E2, HROB, ICAM1, ITSN1, MAPKAPK2, RECK
